Dnmt1 KO mouse GSE31626 sample 1236
Mus musculus, Enrichr library Gene Perturbations from GEO

Study: GSE31626
Set type: genes differentially expressed after knockdown, knockout, mutation or overexpression of the named gene
Resource: http://www.ncbi.nlm.nih.gov/geo/

Up-regulated or higher (240):
Rpl14-ps1 Gm3579 Gm10923 Mycn Eef2 H2-Q6 H2-D1 Igf2bp3 Zfand5 Elf4 3010003L21Rik Rpl11 Rps11 Hmgxb4 Chst15 Csde1 Srsf6 Cnn3 Gdi1 Hes6 Ddx6 Was Rps26 Cirbp 1200016E24RIK
Vamp8 Il18rap Rplp2 Trp53inp1 Rps10 Gm10335 Gm4354 Cited2 Noazfp Gng12 Ramp1 BC005685 Arhgap9 Arglu1 Rpl28 Rplp1 Cmtm7 Prpf39 Asprv1 Akap10 Txnip Cdk6 Ikzf2 Malat1 Scrg1
Mettl23 Thrap3 Btg1 Mef2c Rpl3 Litaf Rps4x Ccnd1 Rbm26 Ubald2 LOC100044627 Clk1 Rps3 Klhl24 Cpsf7 1200015M12Rik Eef1b2 Cd33 Fpr1 H2-K1 Emid1 Tes3-ps Ddit4 Ift57 Fyb1
Ripor2 Ash2l Xist Rps15a Hmga1b Uba52 H2bc23 Vmp1 6820431F20Rik Wdr87 H2-M3 Tmprss3 BC094435 GM20249 Erbin Furin 3930401B19Rik Ccnd2 Zfp36 Tmem243 Psmb9 Clec4d Ints6l Rps12 Mmp8
Dhrs3 Rps23 Hmgb3 Midn LOC100504128 Stk17b Adrb2 Rps24 Baz2b Psma5 Rps7 Zfp518b Slfn3 Rbm5 Clec2m Slc44a1 Sinhcaf Ifitm2 Mmp9 Snord47 F630007L15Rik Lmo2 Rpl9 Ddx3x Kifap3
Dnmt3a Cd300lf Ccnl1 Zfp36l2 Gas5 Rpl37rt Tug1 Il12a Hsp90ab1 Tecr Ivns1abp Rpl10 Prdx2 Flt3 Asnsd1 Rplp0 Nfil3 Psme1 Resf1 Sat1 Rps5 Rpl34 Glul H3f3b B2m
2700079J08Rik Zfp740 H2-Q7 Dhx9 Ogt Mast3 Amd1 Rnf38 Rps3a1 Gm12191 Ddx5 Col19a1 Id2 Rbbp6 Gsr Bst1 Zfp207 Eif5 Adgrg3 Satb1 Tdg Rpl7 Brd4 Rps27rt Rpl5
Trps1 Ubc Snhg8 Lcp1 Ifitm6 Brd1 Zfr Rnf44 H2-Q10 Tcf4 Rnf111 Samsn1 Rps2 Rpl39 Mela Med15 Lyst Rack1 Sf1 Gm10269 Erh Pabpc1 Dhrs7 Mtm1 Atp1b3
Ier3 H2-L S100a6 H2-T22 Slc2a9 Dusp6 Il17ra Lcn2 Sgk1 Erdr1x Rps25 Gda Rnf130 Fbxo22 Pisd Rpl4 Il16 Hhex Eef1g Fnbp4 Smim14 Rpl10a 2610005L07Rik Marchf7 Itga4
Serinc3 Rhob Gdpd3 Appl2 Wasf2 E430024C06RIK Elk3 Fmnl1 Nsd1 Eif4a2 Il1r2 Ctsl Srsf5 Fth1 Slfn4

Down-regulated or lower (360):
Atp6v0e Mad2l1 Cenpa Phf5a Myl6 Psmb10 Lig1 Serpinb1a Ifi30 Arap3 Clec7a Hdac2 Papss2 Tomm6 Pgk1 Atp5mc3 Pet100 Eno1b Rfwd3 Sod1 Gfi1 S1pr4 Uba5 Pfn1 Mpc2
Znhit1 S100a9 Syne1 Ctsh Prelid3b Ndufc1 Uba1 Nucb2 Psmc3 Actg1 Prdx1 S100a10 Etfb Cox5a Crlf2 Trem3 Sem1 Mgst2 Eef1d Dstn Prg3 Crip1 Thap11 Edf1 Ferry3
Arln SIGLEC5 Cd24a E2f8 Incenp Ngp Vim Cnn2 Ptgr1 Mki67 Atp6v1a Rasl11b Hnmt Emc10 Lst1 Acyp1 Gm12481 Ung Elane Rflnb Fam107b Lamtor2 Dnmt1 Cxcr4 Ndufa5
Retreg2 Ap2m1 A430005L14Rik Slpi Aldh9a1 Ezh2 Atp6ap2 Sh3bgrl3 Ostf1 Gins1 Tnfaip2 Rnaset2a Vma22 C3 Cotl1 Cks1b Ndufb3 Cldn15 Wfdc21 Cebpd Tubb5 Calr Aprt Anapc15 Abracl
G6pdx Ms4a4c Cops9 Lrg1 Vkorc1 Frg1 Dnajb11 Rrm2 Hsph1 Rpia Trappc2l Prtn3 Hspa2 Gm6788 Dram1 Nkg7 Ran Rac2 Chmp2a Zeb2 Krtcap2 H2az2 Psmd13 H4c3 Ldha
Ccna2 Chchd2 Csf1r Cox6b1 Csrp1 Nup210 Rrm1 Fen1 Rgs10 Fkbp2 Spn Atp5pf Tfec Lgals3 Tmsb4x Top2a Mien1 Hnrnpul2 Dynll1 Ss18l2 Tmem109 Rnaseh2c Aldoa Taldo1 Syce2
Prkcb Ndufa13 Gmnn Xpnpep1 Senp3 Eif3d Prr13 Ddx39a Rnf123 Vill Spcs3 Padi2 Mtres1 Sun2 H2-T23 Dbi Aurka Gm16374 Nsmce1 H1f4 Manf Sec61g Nup93 Nme2 Ada
Hat1 Atp5f1d Tpi1 Mlec Acot8 Esyt1 Prg2 Lima1 Aip Supt6 Ppp2r5a Sgpp1 Ndufv3 Elovl5 H3c2 Rbx1-ps Camp Selenot Cetn3 Atp5me Tubb2a Gng10 Ccnb2 Itgb7 Ndufb7
Gm3150 Rfc2 Hexa Selplg Plin2 Acot7 Tacc3 Pygl Ldhb Mpo Tmsb10 Prom1 Gpx3 Lyz2 Tuba4a Hnrnpm Use1 Slbp Ndufa1 Tnfsf13 Pfdn6 Nudt1 Mcm6 Twf2 Mical1
Stmn1 Csgalnact2 Fpr2 Hsdl2 Fdx1 Serpine2 Emp3 Polr2g Ctsc Hp Tmed3 Med21 Mfhas1 Tuba1a Mrpl39 Ly6c1 Gatm Gm5526 Nap1l4 Tom1 Cyba Irf8 Rbbp7 Atp6v1e1 Cd48
Pglyrp1 Cdc6 Adgre1 Alyref Rpn1 Cd177 Ifi209 Rexo2 Kdelr2 Serf2 Rpl7-ps8 Ndufa2 C1galt1c1 Ranbp1 Ckap4 Chfr Hmgb2 Ipo7 H2bc13 Atp5f1e Mpnd Rps6ka1 Sdhb Snrpg Pcna
Ms4a3 Dek Ctsg Nup107 Grn S100a8 Hk2 Mrpl12 Smdt1 Brip1os G6pd2 Ywhah Smpdl3a Dio2 Asf1b Rps27a H2az1 Chchd1 Mtmr9 Rbmxl1 M6pr Cst3 Ywhae Mcm7 Hvcn1
Vat1 F10 Chmp5 B4galt6 Ncam1 H2ax H2bc22 Lpl Prdx5 Dnajc9 Olfm1 Flot2 Cfp Lypla2 Scp2 Rbx1 Cebpb Hnrnpa3 Blmh Gatd3a Coprs Hpf1 Lilrb4a Nucb1 Creld2
Hexb Atp5pd Fcer1g Tuba1b Appl1 Siva1 AI314180 Pcbp1 D17H6S56E-5 LOC100504949 Nptn Tkt Ttc13 Lgals1 Polr2l Gphr Cndp2 Cd163 Khk Aldh2 Gm17748 Mcm5 Tagln2 Birc5 Igsf6
Lrwd1 Pgd Micos10 Mcm4 Tmbim6 Adgrl4 Tmco1 Ampd2 Tpm4 Upb1
